Gene list: K562 BMS-754807 10NM 24H
Species: Homo sapiens
Database: Enrichr library Sciplex Drug Perturbation Signatures 2025
Set type: genes differentially expressed after treatment with a drug or compound
Resource: https://jaspar.elixir.no/

Up-regulated or higher (498):
MAPK1, EEF2, ADNP, BRI3BP, U2SURP, ANK3, OSBPL9, NFAT5, UNC13D, LNX1, NBAS, AKR1A1, YWHAB, UHMK1, ATP1B3, SPAG9, FNDC3A, POLK, EPS15, NFIB, ANKRD11, PUM1, PCMT1, UBE2B, EMC3,
URB2, ZER1, SERTAD2, SCAP, SOX6, ATF6, AKAP9, TMEM192, ADAM10, GOLGA4, UBE3A, PANK2, UBE3C, GOLGA1, NOL4L, BACH2, TM9SF4, PRRC2C, AP1G1, ATP6V1H, NFATC2, CHD8, ZNF652, GPC5, FBL,
FOXP1, PHKB, ZNG1B, ATAD2, ODF2, SMURF2, CFDP1, ELOVL6, LIMS1, PCMTD1, KIF13A, FXR1, RPL36AL, RPS6KA5, TUBA1B, NIBAN1, SLC12A2, DCAF7, N4BP2, RPS9, ABHD5, CNKSR3, KANTR, VIM, ADGRB3,
TBCA, RANBP9, PTK2, CNTNAP2, KHDC1, INVS, LRBA, PHIP, DARS1, PIGX, EFL1, FHIT, HUWE1, XKR3, TRAPPC10, CHD1, KAT6A, SLC25A15, ERN1, ADAM17, OCIAD1, PIP5K1C, MSI2, EPB41, VPS54,
VPS41, CALB1, ATP6V0A1, RUVBL2, CCNY, RAD52, DCUN1D1, MIPOL1, PCDH9, EPB41L2, NSMCE2, CATSPERB, SLMAP, IKBKB, RPS6KC1, CHD4, ZC3HAV1, EZH2, PRIM2, RNF4, CLEC16A, RPL26, ATG5, ITGB1, RSRP1,
DLG5, CHFR, FNDC3B, SEPTIN6, ZCCHC7, LRRC61, SPG11, SACK1A, LUC7L, SEC22C, CUL1, COLGALT1, MAPRE3, PPP2R5C, SORT1, DOCK8, VPS13B, RPL18, CCDC91, COG5, GLCE, CPSF4, HYOU1, RBM6, CD55,
IGSF1, LMNA, BTG1, OAZ1, LDHD, ZNF638, TLE5, SRPK2, TASOR2, ZNF609, NEDD4, RPAP3, HECTD1, SYNJ2, IST1, WDR33, NPM1, SUMF1, EHBP1, AGO4, MASTL, GALK2, CEPT1, RIOK3, NECTIN2,
ANXA7, CEP350, TBC1D25, NF1, SNTB2, MCM10, ST8SIA6, USP9X, SRP72, H2AC6, SMG6, FBXL13, SLC25A37, CEP170, RLF, DRC8, ASCC1, PDS5A, P4HA1, ABL1, PARP4, KIF13B, DLC1, KMT5A, PCDHB16,
TRIM56, RPL14, MICU1, ROCK2, RILPL1, FANCI, SPRY4, SEC22A, MCEE, TRAPPC9, PI4KA, MAP1B, CPEB4, ARG2, PRKCI, KMT5B, PMEPA1, SLC38A2, SSH2, PARD3B, FAM13A, PDE8A, EXTL2, OGDH, MAP2K5,
GRIK1, NCOA3, FNBP1, KLHL22, MYO18A, CD63, SSBP2, POU6F2, MPHOSPH8, KTN1, ABCC1, TACC3, NEBL, GPATCH8, FASN, PRAME, ARIH1, DENND5A, SETX, NUP153, ZNF346, CLIC1, NPIPB4, ANGPT1, CCDC32,
TSG101, GRN, TRPM7, MTF2, ZMYM4, MUSK, APPBP2, NEK7, CFH, THRAP3, BAHD1, STYXL1, SNX14, ZYG11B, PEAK1, MYO18B, TRIT1, GRAP2, MRPS18B, USP8, TUBB6, RANBP2, TMEM165, TRMT11, ESRRA,
NUP93, CLCN3, MARK2, SPPL3, PHGDH, DPF3, STRBP, SESN2, MAN2A1, PPIG, LUC7L3, MGST3, RAB31, BST2, GABRG3, CAPN7, DEK, ANO6, AFG2A, SUMO2, ZMYND8, CTNNA1, HIP1, BCAS3, BRIP1,
USP20, HSPBP1, CCDC138, PDLIM5, ERO1B, TBC1D14, HIVEP3, RAB3GAP2, RPS6, KDM7A, MDM4, EHMT1, NR3C1, MBD5, BABAM2, ANAPC16, SLC35F5, PPP3CA, PGP, NEMF, ARHGAP24, BSG, GAB3, TBC1D22A, HM13,
TBK1, ZKSCAN1, SLF1, WASF2, SSR2, ATG7, XPO1, UEVLD, ASCC3, ANKRD12, RBM20, PRP4K, SFMBT2, PPP2R2A, UBAP2, GAB2, AGPAT4, CREM, NUDT4, MAU2, NRXN3, DSCAM, MAFG, DMGDH, SUPT3H,
NUCB2, WSB1, STT3B, MED15, XPO7, KLHDC10, CHD6, LGR4, NKTR, SPG7, KIAA0319L, ITPRIP, DNAJB14, PHF3, TBC1D5, ARHGAP5, SRSF7, KDM5B, MYO1D, UBR2, EXOC4, ZNFX1, GALNT2, MACF1, PGK1,
MAML2, THOC2, RALGAPA1, SLC37A3, NAA15, ST6GAL1, ADGRL1, SLC9A8, PRELID2, PHTF2, SPPL2A, SOS1, THRB, WDFY2, TMOD1, SLC10A7, IQGAP1, TTC28, SQSTM1, WAC, USP34, PHLPP1, GNB1, P2RX1, ARHGAP42,
ZNF407, ASPH, TNFRSF1B, TLK1, IMMP2L, NCAM2, TNRC18, SLC44A5, CTSB, ANKRD28, PIGL, ARID1A, RB1CC1, SLC2A13, INPP5B, STAU2, SCN9A, TPM4, EIF4B, ITGAV, STK24, VAPB, RAD18, ZNF292, EFR3A,
XPOT, SERP1, PIK3CB, ZFR, PRDM2, SUV39H2, TRAFD1, NUCKS1, MTDH, TRPC4AP, MAX, SARS2, LARP1, MOSMO, USP33, HSPA9, SENP1, RTN4, ZBTB38, FBXO42, FADS2, PPP3CB, ASXL1, MORF4L1, JUN,
FLOT2, CDK17, CLSPN, JPT1, ELF2, WDR59, RICTOR, MBNL1, RYBP, ASH1L, AP1S2, TBC1D22B, RRM2, ALPK1, XIAP, RAPGEF2, HELZ, SPTBN1, RBFOX2, ADD3, DGKH, ELAVL1, PNISR, GPR107, PRRC2B,
CAPN1, CTBP2, CPEB3, TEAD1, FAM193B, CRKL, MMP12, EIF2AK1, TULP4, HS3ST3A1, YTHDF3, TRAK1, ZNF800, BMP2K, SORBS1, NSUN6, CFAP161, TUBGCP3, BICD1, MRPS35, FGD6, GOLPH3L, CNTRL

Down-regulated or lower (499):
GMPR, PHC3, USP25, RANBP10, EXOC1, PKP4, SON, ATP13A3, AKAP1, JAK2, ACTN4, MRTO4, CENPF, GLG1, ARF1, GART, RMND5B, PRPF40A, TRIM24, ITGA5, LDLR, NPLOC4, SLC25A42, G3BP2, PPP2R5A,
PICALM, TMEM161A, STAT5B, NDUFS1, CIP2A, CCDC6, HBZ, SMURF1, UBE2K, DCAF10, PNN, DTL, RAD23A, KDM5A, RELN, ADAMTS3, ST3GAL3, HOOK2, TPST2, TAC4, EMSY, TFR2, GATAD2A, SLC45A4, TAF1,
SLAIN2, SENP5, AGPS, BLTP2, SLC1A5, FOXK2, HIPK2, MSN, RPL28, AK1, KIAA0232, CCNI, RSRC1, CUL2, UBA2, ADD1, GTF2H3, CERS6, USP3, PABPC1, ZNF318, FAM178B, PRMT3, ZNF562, ATXN7L1,
DNAH8, GALNT15, ST3GAL2, MARCHF6, GRB10, REV3L, DAPK1, GPHRA, NIPBL, CLCN7, PTPN7, CANX, BRWD1, ASPM, CDC37, ACACA, LRCH3, B3GALNT2, RAB11FIP1, RNF130, TFAM, SCAI, DNAJC2, KHDRBS1, ARFGEF1,
NCOA7, SCAF8, NR1H2, USP14, ERCC8, KIDINS220, PLCL1, POU2F1, MMS22L, HBE1, RPS25, NOL9, PPM1H, BCR, MON2, SAMD4A, UBE2R2, SCFD2, E2F3, SEH1L, FANCC, HDAC8, CYRIB, WNK1, SEMA3A,
HNRNPD, MAP4, MOB1B, CUX1, SERPINA2, POM121C, ECM1, MAGT1, RPL29, GOT2, EPHB6, FAR1, SNRNP200, BUB1, HPCAL1, CDC42BPA, UBC, RTN3, BAZ1A, SAMTOR, VMP1, IPO7, RO60, SIK3, MARK4,
CPEB1, RBM28, SETD2, CNOT10, FBXO34, RBM15, SEMA4B, BZW2, PPTC7, BAG4, USP24, GOLGA3, MLXIP, NGLY1, HNRNPF, MAN1A2, KMT2E, GATD1, TAF1D, SEPTIN9, UTP20, MZT2B, TFRC, RPRD2, CKAP5,
SACS, INTS7, TM9SF3, PRPF38B, CALU, MADD, OSBPL6, LARP4B, RPS3, MRPS25, GGNBP2, USP48, RNF10, RAD9A, RPSA, PPP6C, SYNRG, ZFAND3, ABHD3, CCDC88A, GFOD2, PUS7, TYK2, TOMM20, UBE2E3,
METTL8, FKRP, NVL, G3BP1, HEATR1, PNPT1, TFDP2, SLC25A33, KEL, PRKDC, TMEM209, NUP133, UBR4, RPL27A, MYLIP, SMCHD1, ENOSF1, HSPG2, STAU1, MCAM, PDSS2, ZC3H18, SKI, LAPTM5, UBE2D2,
HSP90AB1, TPT1, DDX50, ALDH1A2, CERT1, RPL35A, SEC24B, VGLL4, KAT2B, SERPINB6, MMAB, FCHSD2, NOP2, SPOP, ETF1, SLC25A21, ECE1, PTDSS1, AARS1, DHX34, KAZN, PSMB1, DSG2, ABCB7, ITFG2,
RNASE3, POLR1A, LARP1B, SRRM1, GNAQ, DCP2, HNRNPU, PRKCSH, TMEM135, CFLAR, SRSF4, RPS2, SSR4, EIF2B3, ACO2, CELF1, PRKAR2B, XXYLT1, ANKMY1, CD81, GRB2, ZEB2, CMBL, GCN1, ARPC1B,
APTX, YY1AP1, SGMS1, RERE, ZNF277, TPD52L2, VAC14, DST, CENPE, MYB, MEF2C, GATA1, TGOLN2, UBR5, BTBD1, TBCD, SFPQ, UGGT1, CD2AP, SLC25A16, RASA2, BBX, ARHGAP21, TFCP2, PPIP5K2,
ZNF106, MARCHF7, NASP, CLTC, PUM2, SRGN, SRPK1, AGAP6, HSPA8, NSD2, COMMD10, RPL7A, SEC31A, RAD21, HYCC2, COA7, NOP58, PDXDC1, CDC42, NFATC3, ZCCHC2, TIMP1, RBL2, WTAP, IPO9,
RORA, RPLP2, GAK, HNRNPUL1, ARHGAP6, CARD8, RRAS2, RC3H1, CDC14A, ESRRB, DIAPH1, HDLBP, TET1, CDKAL1, ZFPM2, SREBF1, EIF5B, NSA2, AKAP11, EIF2AK2, UBA6, CPED1, IGF2R, FAF1, EIF3H,
MED13L, CAPZA2, TAOK3, NAT10, MINDY2, KIF2C, METTL15, KRI1, JMJD1C, NMU, TCP1, DSTYK, PTCD3, HNRNPC, RNF38, ATXN3, HMGCR, MFGE8, ATAD2B, TNFAIP8, ACSL4, RUFY2, RPL30, HBG1, RNF24,
LSG1, TRIP12, IDE, EFTUD2, EIF3A, CAPN2, ARID2, GFOD1, RPL11, BRAF, AHI1, NFIA, GNPDA1, MACC1, PIK3C2A, PACS1, MKI67, RPL15, ITPR1, BAZ2A, BRF1, PRKCB, DNAJC5, MDN1, SMG7,
RPL19, CASS4, PSMD14, DHRS7B, ACSS2, MBD4, SMYD3, ZBTB35, PRKCA, MED13, ILRUN, KIF15, SUMF2, FGF13, OSBPL3, MTHFD1L, SMC5, ZNF146, RNF114, ABCF1, MTHFR, MECP2, SORCS1, MARCHF3, NCR3LG1,
CDK6, GOLPH3, RBPJ, NUDC, ANLN, EIF3I, PPIB, SUGP2, FDPS, PTPN12, SLCO2B1, SAFB, SCAF4, RAB10, TET3, ZC3HC1, YES1, TPM3, HSP90B1, SMG1, RHAG, NAA25, DROSHA, SLC35D4, FOXN2,
MLEC, KSR1, DPP8, NUP214, KIF11, ZNF785, HBG2, ANKRD13C, ANTXR2, ZNF782, GATAD2B, STAG2, ABCC4, VKORC1L1, EPRS1, DNMT3B, CCND3, DENND1A, IL23R, PHACTR4, VPS13A, GPHN, HSPA4, MRPS27, RSF1,
RBM19, MBOAT2, CDIN1, KPNA2, TBC1D4, PTMA, ZMYM1, CDC73, USP15, NDC1, TFPI, ENO1, PTGER3, PPP6R2, PRDX1, UQCRH, SLC25A13, MICU2, URB1, RBM25, METTL2A, UBE2G1, FBXO17, NCALD
